Organism: Rattus norvegicus
Source: Enrichr library DrugMatrix
Set type: genes differentially expressed in rat or human cells and tissues after a compound
Resource: https://ntp.niehs.nih.gov/drugmatrix/

Up-regulated or higher (298):
Sec11c, Lcat, Ptgis, Rps19, Nr0b2, Slc25a3, Eif2s2, Adra1b, Bet1, Pon1, Cyb5a, Otc, Sod1, Canx, Nptxr, Dmgdh, Kcna2, Tmem176a, Npc2, Apoc1, Pgap6, Hspe1, Stap2, Rai14, Shmt2,
P2rx2, Arg1, Rpl32, Dcxr, Rps10, Zfyve21, Ghdc, Slc40a1, Selenow, Rps15, Chst10, Slc27a2, Cisd1, Herpud1, Prdx1, Rexo2, Tpsb2, G0s2, Slc2a2, Dpys, Cd3d, RGD1561181, Rpl10, Cyp2c6, Enpp2,
Nrbp2, Slc7a12, Serpina3n, Fh, C1qbp, Nsa2, Ilk, Tram1, Katnbl1, Naxe, Pfkfb1, Sars1, Cyp4f6, Ibsp, Ppm1f, Serpini2, Mrnip, Ces1c, Abca8a, Arf5, Ccng1, Eci3, Gars1, Stmp1, Slc25a20,
Sparc, Copb2, Nupr1, Ndufs7, Sds, Hsbp1, Lamp2, Hp, Pgrmc1, Serping1, Rpl39, Osgin1, Cmbl, Gsta2, Eif4e2, Fahd2a, Kat2b, Smad5, Plrg1, Tmt1a, Grhpr, Amacr, Akr7a3, Ephx1, Cpn1,
Asgr2, Sdf2l1, Guk1, Plau, Bzw1, Fbp1, Gabarap, Serpind1, Lrpprc, Copa, Pold4, Sec11a, Perp, Atp5po, C5h1orf210, Rack1, Gdi2, Plbd2, Prkd3, Polr2i, Hcfc1r1, Npm1, Glyatl2, Oxa1l, Fkbp11,
Cela1, Leng9, Nipsnap1, Mbl1, Rab11a, Psmb10, Gpha2, Rps11, Mst1, Hacl1, Ssr2, Msrb1, Tm4sf4, Bri3, Fam111a, Kdelr1, Cfi, Isyna1, Micos10, Akr1d1, Srek1ip1, Ssna1, Rpl18, Sec23b, Pip5k1c,
Acadl, Cdc45, Hand1, Manf, Anapc2, Gnmt, Rbm25l1, Gstm1, Baat, Psmb3, Thnsl2, Ptpn7, Cdo1, Ptgr1, Klkb1, Decr1, Akr1a1, Ang, Atp5f1d, Tmem126a, Marf1, Taldo1, Fgb, Tnfrsf9, Trap1,
Cpt1a, Acad8, Rps20, Timm23, Tpt1, Ndufb5, Trim28, Crot, Reep6, Scaf11, Acsl1, Nnt, Ugp2, Asic3, Emc3, Agt, Pgls, Slc7a7, Selenbp1, Arl1, Ugt2b15, Atp5pb, Mrps25, Rpsa, Sert1,
Pbld1, Etf1, Tmem205, Stard10, P4hb, Hsd17b2, Prkar2a, Lage3, Mgat3, Fkbp1a, Bsg, Dctpp1, Araf, Hfe, Cstb, Naxd, Atp5mc3, Jade1, Kmt2b, Rpl10a, Lsr, Vrk3, LOC679725, Ak3, Cd302,
Macrod1, Apoo, Nit2, Pfdn1, Proc, Gamt, Vtn, Ebpl, Gatad2b, Serpina3m, Trappc6a, Rps3a, Apoa1, Vps51, Pnrc2, Jagn1, Hadh, Rpl6, Abhd14b, Atp5mc1, Tarbp2, Ccr5, Timm13, Trnt1, Slk,
Khk, Mgst1, Smim14, Sec31a, Pkd2, Eef1b2, Pabir1, Dram2, Adh4, Serpina11, Pxmp2, C8b, Capn15, Gk, Rpl23, Foxn3, Tln2, Rps17, Pklr, Srm, Itih3, Rrp7a, Mrps5, Mcee, Myd88,
SULT1C1, Echs1, Spon2, Sec22b, Spcs3, Vps29, C13h1orf115, Mrps9, Cops9, Gmppa, Cmpk1, Fabp7, Mrps12, Lgals8, Ddx24, Slpi, Kcnt1, Pcmtd2, Srsf11, Mrps16, Nqo1, Orm1, S100b

Down-regulated or lower (302):
Mvk, Atp5f1a, Acaa1b, Serpina10, Tmem256, Ctsh, C17h6orf62-ps1, Mvd, Psmb7, Cd14, Slco2b1, Atp1b1, Prlr, Dgat2, Apoe, Ubl3, Hmgcr, Acp2, Sc5d, Gnpnat1, Prelid1, Cxcl12, Pts, Selenop, Samm50,
Pck1, Apoa5, Hsd17b6, Mgmt, Fmo5, Hnrnpm, Atf3, Fetub, Acta2, Cyp3a18, Ttc13, Txnip, Selenof, Sephs2, Fabp1, Pkdcc, Glod5, Cul3, Nr1h3, Aif1, Csrp1, Asgr1, Ppp2ca, Plpp3, Ppp1r3c,
Fasn, Echdc1, LOC120101643, Sypl1, Pdia3, Phb2, Psmb4, Polg2, Fth1, Slc25a25, Rbp1, Alcam, Laptm4b, Tyrobp, Pah, Ldhal1, Snrnp25, Fcna, Rpl12, Adipor2, Hspg2, Xpo7, Tmcc2, Pgk1, Cisd3,
RGD1309362, Tmub1, Septin9, Gprc5c, Hadhb, LOC302085, Mtss1, Tmed7, Ldha, Esd, Htra1, Mxd4, Fads2, Ppp2r5e, Nlgn2, C1qa, Srsf5, Acsl3, Prodh2, Maob, Msl2, Tmem97, Enpp3, Pmvk, Hao2,
Clpx, Zfp354a, Tcp1, Copz1, Upb1, Cdc50a, Lypla1, Ier2, Sdc2, Psmd2, Tubb4b, Mfsd2a, HIAT1, Apoa2, Mgat4b, Tspan31, Gbe1, Pet100, Ubqln1, Irf2bpl, Pttg1ip, Smpd1, Tprg1l, Ddc, Secisbp2l,
Uox, Adi1, Hspa8, Rida, Lipc, Urod, Eif5, Ube2v2, Cyp2c22, Sdf4, Cdc42, Map2k5, Hspa5, Slc38a3, Mtarc2, Itih4, Tmem150a, Insig2, Ankrd13c, Tat, Pitpnb, Minpp1, Rnase4, Gys2, Adh1c,
Nsdhl, Cxcl1, Psmg1, Tmem254, Sar1b, Tmed9, Pon2, Klf9, Gnb1, Aldh3a2, Prodh1, Dus1l, Cib2, Nr1h4, Btf3, Retreg1, Msmo1, Cyp2c11, Zfp36, Cyp51, Ndufa5, Ammecr1l, Cyp1a2, Gstt3, RGD1564906,
Comt, Tubb5, Bmal1, Tsc22d1, Gda, Swi5, Babam2, Cpa1, Hhex, Sult1e1, H1f0, Gsta3, Timm10, Gck, Pmpca, Btg2, UGT1A6, Nfe2l2, Serf2, Gc, Nt5e, A2m, Sdcbp, Tst, Ccl6,
C1qc, Serpina3c, Plk2, Dync1i2, Slc7a9, Ifrd1, Ltap1, Ece1, Csad, Tspan12, Isca2, Tsku, Pecr, Fmo1, Chmp5, Irak1, Mtarc1, Gclc, Prph, C2, Psma5, Rbis, Cyp2e1, Tdrd7, Prg2,
Cyp7a1, S100a9, Gadd45a, Cyp2a2, Fdft1, Ahcy, Gclm, Snw1, Alas2, Akr1c14, Popdc2, Wbp1l, Acly, Napa, Fads1, Cfap20, Rarres2, Retsat, Serp1, Tbca, Dnajc15, Cavin3, Srd5a1, C5l1, Cpb2,
Adamts1, CES5, Suclg1, Apcs, Carhsp1, Pemt, Acss2, Cops4, Tsc22d3, Acadvl, Ntmt1, Atp5f1c, Tfrc, Glul, Cp, Acsl4, Cd74, Sparcl1, C4bpb, HSD3B, Tars1, Ehhadh, Pnrc1, F10, Mogs,
Uba2, RGD1565157, Rcl1, Sumo3, Crem, Nedd8, Lamtor1, Stac3, Gusb, Rnf8, Alad, Pgcka1, Ppp1cb, Plin3, Acaa2, Rpp14, Optn, Adora3, Slc10a1, Anxa1, Hmgcs1, Ppa1, Acadm, LOC100125365, Ca3,
Tm9sf2, Sult1a1

Set: Atorvastatin-2.5 mg/kg in Corn Oil-Rat-Liver-5d
